BRD-K45695360
Homo sapiens, Harmonizome dataset LINCS L1000 CMAP Chemical Perturbation Consensus Signatures

Set type: small molecule perturbation
Association: gene-small molecule associations by differential expression of gene following small molecule perturbation
Measurement: gene expression by L1000 assay

Increased expression (62):
EGR1, CCL15, NFATC3, SLC25A14, HOOK2, RPL32, BTG2, ID4, CPB1, BCL2L14, GORASP2, TBX4, RGSL1, FYCO1, GTF3C4, SLIT2, NCKAP1, RPL37A, ZDHHC3, STARD7, KLHL26, LUZP4, MMP28, PLAC1, KCNQ3,
RALGPS1, ADAM30, RPL17, DGKD, P4HA2, CPA4, HOXC4, CD209, CELF3, SLCO2A1, CADM3-AS1, CSF2, RPS18, TGM4, BTG3, ADORA3, NDUFA10, SLC67A2, LTA, NPY5R, APOL5, METTL17, CLCF1, HLA-DRB6, NBEA,
RAMP3, AGMAT, RPS3A, SETMAR, NF2, PRLR, NUP107, MYO9A, PARP6, C6orf47, SLC1A3, ELP1

Decreased expression (55):
ACAT2, TARBP1, CDH1, CHN1, RHOBTB1, HACD1, KIT, FGF3, WASHC4, CDH3, PLCB2, KIF14, ALDH8A1, CFDP1, MAP6D1, DPYS, CPED1, DENND2D, AFM, SV2A, EPCAM, STAT5B, SPOCK3, SENP7, SDS,
GSTM2, TM7SF3, SERPINB1, GYS2, TIMM22, EIF2B3, GSTM1, SPINT2, LILRA2, IGFBP1, BAAT, RAB40AL, NFKBIB, HECW1, LPA, MMP11, LOC100130331, CRHBP, ZNF550, CRYBA4, FAIM2, UTF1, CHP1, TUBA1A, LPAL2,
TAAR2, CACNA1G, NXPE3, C5, FGF4
